# NG25_NCI-H596

Organism: Homo sapiens
Source: Harmonizome dataset Tahoe Therapeutics Tahoe 100M Perturbation Atlas
Set type: drug perturbation
Association: gene-drug perturbation associations by differential expression of gene following drug perturbation
Measurement: gene expression by RNA-seq

NG25 perturbation in NCI-H596 cell line (Tahoe Therapeutics)

Increased expression (58):
HSP90B1, FNDC3B, PTGS2, MACF1, NAP1L1, GBE1, PTK2, GLS2, NCEH1, FRMD4A, AKAP12, LRRFIP1, RPLP2, GULP1, PGK1, ZFAND3, MT2A, PKM, RPLP1, FMN1, EXT1, SRRM2, SBF2, ENO1, MKLN1,
EPS8, TCF7L2, PTMA, ERO1A, RPS12, AGAP1, DST, RBMS3, TTC3, NDRG1, IGFBP5, MYH9, PDLIM5, EGFR, RPL31, EIF1, MYO1E, PABPC1, HERC4, EZR, MON2, ATP2B1, SPAG9, LDHA, NHSL1,
FTL, HNRNPU, TPT1, ZSWIM6, PALM2AKAP2, KMT2E, ATXN1, LMO7

Decreased expression (53):
- PDE4D (phosphodiesterase 4D)
- EFNA5 (ephrin A5)
- RORA (RAR related orphan receptor A)
- NFAT5 (nuclear factor of activated T cells 5)
- HSP90AA1 (heat shock protein 90 alpha family class A member 1)
- PDE10A (phosphodiesterase 10A)
- VCL (vinculin)
- NKD1 (NKD inhibitor of Wnt signaling pathway 1)
- PSD3 (pleckstrin and Sec7 domain containing 3)
- GPC6 (glypican 6)
- PTPRM (protein tyrosine phosphatase receptor type M)
- PITPNC1 (phosphatidylinositol transfer protein cytoplasmic 1)
- ASPH (aspartate beta-hydroxylase)
- FN1 (fibronectin 1)
- ROBO2 (roundabout guidance receptor 2)
- ADARB2 (adenosine deaminase RNA specific B2 (inactive))
- CDH13 (cadherin 13)
- ROBO1 (roundabout guidance receptor 1)
- IMMP2L (inner mitochondrial membrane peptidase subunit 2)
- SGIP1 (SH3GL interacting endocytic adaptor 1)
- CD55 (CD55 molecule (Cromer blood group))
- VIM (vimentin)
- PRKCA (protein kinase C alpha)
- MAML2 (mastermind like transcriptional coactivator 2)
- ASH1L (ASH1 like histone lysine methyltransferase)
- GAPDH (glyceraldehyde-3-phosphate dehydrogenase)
- OGA (O-GlcNAcase)
- LRP1B (LDL receptor related protein 1B)
- FNDC3A (fibronectin type III domain containing 3A)
- SMYD3 (SET and MYND domain containing 3)
- DSCAM (DS cell adhesion molecule)
- ERRFI1 (ERBB receptor feedback inhibitor 1)
- MYOF (myoferlin)
- TBC1D22A (TBC1 domain family member 22A)
- NALF1 (NALCN channel auxiliary factor 1)
- PRRC2C (proline rich coiled-coil 2C)
- MAML3 (mastermind like transcriptional coactivator 3)
- SETD5 (SET domain containing 5)
- ITGB1 (integrin subunit beta 1)
- RPS3 (ribosomal protein S3)
- TRIO (trio Rho guanine nucleotide exchange factor)
- HSP90AB1 (heat shock protein 90 alpha family class B member 1)
- PTPN12 (protein tyrosine phosphatase non-receptor type 12)
- NPAS2 (neuronal PAS domain protein 2)
- IFIT2 (interferon induced protein with tetratricopeptide repeats 2)
- RAD51B (RAD51 paralog B)
- HSPD1 (heat shock protein family D (Hsp60) member 1)
- PARD3 (par-3 family cell polarity regulator)
- ATRX (ATRX chromatin remodeler)
- RPS6 (ribosomal protein S6)
- TMSB10 (thymosin beta 10)
- SND1 (staphylococcal nuclease and tudor domain containing 1)
- SEMA3A (semaphorin 3A)
